Set: CRCGN017_MCF10A.WT.HP_24H:K06
Species: Homo sapiens
Database: Harmonizome dataset Carcinogenome Chemical Perturbation Carcinogenicity Signatures
Description: glutaraldehyde 10.76 um perturbation at 24 h in MCF10A.WT.HP (Carcinogenome)
Set type: small molecule perturbation
Association: gene-small molecule perturbation associations by differential expression of gene following small molecule perturbation
Measurement: gene expression by L1000 assay

Increased expression (12):
MAMLD1, CCP110, HMOX1, FGFR4, CLNS1A, NARS2, AAMDC, ALG8, PKN1, GAB2, DYNC1I2, P2RY2

Decreased expression (17):
- HSPA8 (heat shock protein family A (Hsp70) member 8)
- GDF15 (growth differentiation factor 15)
- HMG20B (high mobility group 20B)
- PCNA (proliferating cell nuclear antigen)
- G3BP1 (G3BP stress granule assembly factor 1)
- HS2ST1 (heparan sulfate 2-O-sulfotransferase 1)
- PTK2 (protein tyrosine kinase 2)
- PHKA1 (phosphorylase kinase regulatory subunit alpha 1)
- PSMB8 (proteasome 20S subunit beta 8)
- NGRN (neugrin, neurite outgrowth associated)
- CBX4 (chromobox 4)
- ARID4B (AT-rich interaction domain 4B)
- ADAM23 (ADAM metallopeptidase domain 23)
- KRT14 (keratin 14)
- ZFHX3 (zinc finger homeobox 3)
- ANKRD10 (ankyrin repeat domain 10)
- SMYD3 (SET and MYND domain containing 3)
